# NR0B1 knockdown 96h PC3

Organism: Homo sapiens
Source: Enrichr library L1000 Kinase and GPCR Perturbations
Set type: genes differentially expressed after knockdown, knockout, mutation or overexpression of the named gene
Resource: https://clue.io/

Up-regulated or higher (300):
LINC00260, B3GALT1, SMYD3, PRPH2, ZNF493, BTG2, HES2, TP53AIP1, CACNA1F, H3C3, ZNF532, CTDP1, RIPOR2, DECR1, FGF16, ATF7IP, NDUFS4, LOC100130741, KCNJ9, GABRB1, DCAF4, IRF7, PHF20L1, KHDC1L, POU1F1,
STAP2, LOC647070, KLHL2, TULP1, YOD1, RAB4A, FAM120C, CDIP1, SKIC3, DUSP7, ABCC8, GALR2, RAD50, IFT27, HERC6, FARP2, TP53I11, MTMR10, PRSS23, PRDM12, ATXN3, TCEAL2, GATB, DCAF13, SLAMF7,
SLC52A1, RPL23AP53, PCDHB17P, FBXW4P1, SLC5A2, AVPR1A, RUNX1T1, SOX4, IL15, MYO7B, IL3RA, PSORS1C1, PRMT2, KIF26B, EDA, CEP250, SLC16A10, EHD4, GEMIN7, CCDC81, PPIEL, LLPH, H4C7, FER1L4, ZNF667,
E2F2, EGLN3, ESR1, PCDHGA10, PCDHB8, XIAP, H2AC18, COL16A1, MRPL2, MBTD1, SEC22A, LOC100507619, SH2D3A, PRKAG2, ABCA12, RAP2A, MMP15, HEBP1, MEAK7, TRAPPC6A, XRCC6, DDR1-DT, FDFT1, PCDHGA3, PTCD1,
SLC6A15, GP9, P2RX2, AAMDC, PGCKA1, MYT1, TAF1, ERC1, LRP2BP, SP100, NKX2-1, EPN3, ICE2, RFX3, EID1, ACOX1, MDM2, GTPBP1, RAD52, STYK1, LGALS9, KIR2DL4, LGALS13, SEMA7A, DRD2,
HAP1, LARP7, PKD1L1-AS1, RPS2P45, PIAS3, GRTP1, PLLP, CHP2, NTRK1, CASZ1, TRIM2, LAMB4, WASL, YJU2B, FIS1, HSD17B1, RERGL, GPR21, RAP1GAP, PRM1, CSF2RA, HLA-F-AS1, TIPRL, RAPGEF2, NFIB,
ILKAP, GCM2, KDM3A, H2AX, SAMD4B, NDUFA5, FLJ11292, NRL, PDCD11, OR7C1, TONSL, TEX15, HES1, TULP3, ATP5ME, SCYL3, SLC1A7, NOL3, BICRA, EPB41L1, OPRK1, KCNH1, ETF1, ZNF80, WDR25,
ACTL6B, SNRPB2, CFAP43, KCNG2, SCAND2P, NR3C2, CFAP45, TECTA, FSCN2, ADAMTS13, CBLB, DGCR6L, CCDC30, BRSK2, LARGE1, POLL, LGALS4, GCNT4, KLK12, BLCAP, HPRT1, DYM, SNAP25, LAMA4, MGAT5,
CRYBG2, SYT12, WIZ, TRIP6, ZFP2, GPR173, REPS1, H1-5, KLHDC2, CDKN2D, WBP2, RAI14, ZCCHC14, GPER1, LAMC2, ELP6, HOXD12, LOC92249, UPF2, DHX29, RPL9, CDHR1, CNOT4, TCP10L, PDLIM3,
LOC389906, TNIP2, MARK1, MYH14, RPLP2, SLC4A5, H4C8, PTGER3, GAS1, NCOA3, PBXIP1, FAM224A, MRPS11, ETV6, DYNLT1, LOC100507164, RPL35A, ZC3H7B, SPACA1, LLGL2, ADAP1, PLA2G2E, PBOV1, GJA9, OR1F2P,
BTNL3, PDE4C, TRAK1, TEX13B, MPIG6B, ZER1, UBE3B, UBE2D3, ZNF549, SSTR3, TTC21B, SBNO1, RPL13, ZNF518A, SPIN2A, PSG6, KCNJ13, KNL1, RUFY1, ITGA2B, CTSD, APC2, ALOXE3, MUC5AC, EPB41,
NTRK3, FAM204A, NUDT7, GPR85, TTLL7, CLDN9, STK38, NAG18, SMG7-AS1, GRIN1, ZSWIM1, RAB40C, MAP1LC3B, SLC66A2, ITIH2, GAPDH, HTR4, ATN1, HSD17B2, COQ8B, MAK, ST3GAL4, CDYL, SP140L, TMEM40

Down-regulated or lower (300):
AASS, ABCB11, ABCF2, ACAT1, ACSBG1, ACTL7B, ACYP2, ADAM20, ADGRF1, ADO, AGMAT, AOC3, AP2S1, APBA1, APOF, ARL6IP1, ARMC7, ATG10, B3GAT1, B3GAT3, BAHD1, BDKRB2, BRCA1, BRD7P3, BRD8,
BSN, BUB1, CADPS, CCHCR1, CCL27, CCL7, CCNB2, CDCA8, CDK2AP1, CEBPZ, CELSR3, CEMIP2, CENPN, CENPT, CHAC1, CHEK1, CHKA, CHN2, CHRD, CHRNA6, CHST11, CLTB, CNOT1, CNPPD1, CNTNAP2,
COLEC10, COPS7B, COQ10B, CPN2, CREG1, CTAGE9, CTRB2, CTRL, CYP2W1, DCP2, DCXR, DDB2, DDX1, DEDD, DEGS1, DHFR, DHX16, DHX8, DIMT1, DISC1, DLD, DMRT1, DNAJC7, DNM1, DONSON,
DPH2, DPYS, EDAR, EFCAB6, EIF4G2, ELK1, EMC1, EML3, ENGASE, ENOSF1, EPS15, ERCC2, ERLIN2, EXOG, EXOSC9, EZH1, FAM110D, FAM90A1, FANCG, FANCI, FCAR, FETUB, FFAR2, FGF6, FHL2,
FIBP, FKTN, FMO3, FOXJ3, GET1, GNPDA1, GPLD1, GPR137, GSTM1, GSTT4, GYS2, HDAC11, HEATR3, HMGN5, HMMR, HNRNPR, HRH1, HSPA6, IARS1, ICMT, IGFBP7, INTS11, INTS14, JAG1, JPT2,
KCNK7, KDM4D, KIF15, KIFC1, KLK15, KPNA4, KRT31, KRT37, LBR, LCAT, LHX1, LOC282997, LRRC75B, LTB4R, LYPLA2P1, MAPK1IP1L, MARCKSL1, MED13, METAP2, MGAT2, MIA2, MIA3, MIEF1, MLEC, MOCS3,
MPPED1, MSH3, MST1L, MTHFD2L, MTOR, MUC8, MYCBP, MYCBP2, NAA80, NCKIPSD, NCLN, NISCH, NOL6, NOL7, NOLC1, NPAS3, NRF1, NUBP2, NUP188, NUP58, NUP85, NUP88, OCRL, OTUD3, OXCT1,
P2RX7, PACC1, PAN2, PCNX4, PCSK7, PEX12, PHTF1, PICALM, PIN1, PPIL2, PPP2CB, PPP2R5A, PRDM4, PREB, PRORP, PRPF19, PSEN2, PSMD12, PSMD6, PSME3, PTBP3, PTGS2, PTPA, PVR, RAB1B,
RAB35, RANGAP1, RAP2C, REM1, REST, RFWD3, RHO, RIN3, RNF38, RNF8, RPL6, RPN1, RPS24, RRP15, RRP1B, RRP8, RSPH14, RUNX2, SACM1L, SCARB2, SCIN, SCTR, SEC14L1, SECISBP2, SF3A3,
SH3BP1, SHLD2, SIGIRR, SIGMAR1, SIRT6, SLC12A4, SLC25A32, SLC29A2, SLC2A8, SLC35F2, SLC37A4, SLC4A1AP, SLC7A1, SLC8B1, SMARCA2, SMARCD2, SMC1A, SNX10, SOCS7, SOSTDC1, SPATA2, SPTAN1, SPTLC1, SRP72, SRSF11,
SSR2, SUV39H1, SYNGR3, SZRD1, TAF4, TAF5, TAF6L, TAS2R16, TCF3, TCF7, TGOLN2, THUMPD1, TMCO1, TMEM121, TMEM50A, TMUB2, TNFAIP2, TNP1, TNP2, TOR1AIP1, TOR4A, TPRA1, TPSG1, TRAK2, TRIM38,
TROAP, TSPAN14, TTLL4, TYW1, U2SURP, UBE3A, UBE3C, UBXN7, ULK4, USP19, UTP14A, WDR5B, WNT10B, XBP1, YTHDC2, ZBTB39, ZC3H14, ZNF16, ZNF212, ZNF223, ZNF276, ZNF335, ZNF507, ZSCAN12, ZZZ3
